Organism: Homo sapiens
Source: Harmonizome dataset Carcinogenome Chemical Perturbation Carcinogenicity Signatures
Set type: small molecule perturbation
Association: gene-small molecule perturbation associations by differential expression of gene following small molecule perturbation
Measurement: gene expression by L1000 assay

Increased expression (28):
- MAP7 (microtubule associated protein 7)
- ADGRE5 (adhesion G protein-coupled receptor E5)
- RXYLT1 (ribitol xylosyltransferase 1)
- MYLK (myosin light chain kinase)
- EPHB2 (EPH receptor B2)
- NOTCH1 (notch receptor 1)
- NMU (neuromedin U)
- CSK (C-terminal Src kinase)
- ST3GAL5 (ST3 beta-galactoside alpha-2,3-sialyltransferase 5)
- P4HTM (prolyl 4-hydroxylase, transmembrane)
- NUDT9 (nudix hydrolase 9)
- RRAGA (Ras related GTP binding A)
- PNKP (polynucleotide kinase 3'-phosphatase)
- ABCC5 (ATP binding cassette subfamily C member 5)
- STK10 (serine/threonine kinase 10)
- MEST (mesoderm specific transcript)
- ANO10 (anoctamin 10)
- CYCS (cytochrome c, somatic)
- FZD7 (frizzled class receptor 7)
- PMM2 (phosphomannomutase 2)
- NOSIP (nitric oxide synthase interacting protein)
- DIPK1A (divergent protein kinase domain 1A)
- LPAR2 (lysophosphatidic acid receptor 2)
- HLA-DMA (major histocompatibility complex, class II, DM alpha)
- ABHD6 (abhydrolase domain containing 6, acylglycerol lipase)
- PPIC (peptidylprolyl isomerase C)
- CHEK2 (checkpoint kinase 2)
- LOC122526780 (uncharacterized LOC122526780)

Decreased expression (33):
- ZNF586 (zinc finger protein 586)
- TLCD3A (TLC domain containing 3A)
- HERPUD1 (homocysteine inducible ER protein with ubiquitin like domain 1)
- VDAC1 (voltage dependent anion channel 1)
- RNF167 (ring finger protein 167)
- NUP93 (nucleoporin 93)
- MRPS2 (mitochondrial ribosomal protein S2)
- CDKN1B (cyclin dependent kinase inhibitor 1B)
- ST6GALNAC2 (ST6 N-acetylgalactosaminide alpha-2,6-sialyltransferase 2)
- CNDP2 (carnosine dipeptidase 2)
- CASP7 (caspase 7)
- POLR2I (RNA polymerase II subunit I)
- ACOT9 (acyl-CoA thioesterase 9)
- DDX3Y (DEAD-box helicase 3 Y-linked)
- SLC35F2 (solute carrier family 35 member F2)
- IARS2 (isoleucyl-tRNA synthetase 2, mitochondrial)
- C2CD5 (C2 calcium dependent domain containing 5)
- DNAJA3 (DnaJ heat shock protein family (Hsp40) member A3)
- LDHD (lactate dehydrogenase D)
- TM9SF2 (transmembrane 9 superfamily member 2)
- ZNF274 (zinc finger protein 274)
- ZNF84 (zinc finger protein 84)
- STAT1 (signal transducer and activator of transcription 1)
- DCK (deoxycytidine kinase)
- ZNF222 (zinc finger protein 222)
- GNAS (GNAS complex locus)
- TBCB (tubulin folding cofactor B)
- MACF1 (microtubule actin crosslinking factor 1)
- CAPNS1 (calpain small subunit 1)
- ZNF140 (zinc finger protein 140)
- ZNF134 (zinc finger protein 134)
- PDCD5 (programmed cell death 5)
- ZNF268 (zinc finger protein 268)

Set: CRCGN010_HEPG2_24H:A20
hc blue no. 2 20.0 um perturbation at 24 h in HEPG2 (Carcinogenome)
